Organism: Homo sapiens
Source: Enrichr library LINCS L1000 Chem Pert
Set type: genes differentially expressed after treatment with a drug or compound
Resource: https://clue.io/

Up-regulated or higher (23):
- AMDHD2 (amidohydrolase domain containing 2)
- ATP5MJ (ATP synthase membrane subunit j)
- ATP6V0E1 (ATPase H+ transporting V0 subunit e1)
- BCLAF1 (BCL2 associated transcription factor 1)
- CALY (calcyon neuron specific vesicular protein)
- CCL5 (C-C motif chemokine ligand 5)
- CDK16 (cyclin dependent kinase 16)
- DECR2 (2,4-dienoyl-CoA reductase 2)
- DPT (dermatopontin)
- EHMT1 (euchromatic histone lysine methyltransferase 1)
- GINS3 (GINS complex subunit 3)
- GJD2 (gap junction protein delta 2)
- JUN (Jun proto-oncogene, AP-1 transcription factor subunit)
- KNOP1 (lysine rich nucleolar protein 1)
- MELK (maternal embryonic leucine zipper kinase)
- NRG1 (neuregulin 1)
- NRTN (neurturin)
- NTRK2 (neurotrophic receptor tyrosine kinase 2)
- OGDH (oxoglutarate dehydrogenase)
- PCNA (proliferating cell nuclear antigen)
- RNMT (RNA guanine-7 methyltransferase)
- TDRD3 (tudor domain containing 3)
- ZNF862 (zinc finger protein 862)

Down-regulated or lower (19):
ADRA1A ADRB3 AKAP8L ANP32A ARFIP1 ATG3 B4GALT4 BUB1 CBLB CD84 CLTB COPZ2 DLEC1 DPP4 GLP1R IL16 ITPK1 MRPS2 ZC2HC1C

Gene set: CPC005 A375 6H-tas 301-10.0
